Organism: Homo sapiens
Source: Harmonizome dataset Carcinogenome Chemical Perturbation Carcinogenicity Signatures
Set type: small molecule perturbation
Association: gene-small molecule perturbation associations by differential expression of gene following small molecule perturbation
Measurement: gene expression by L1000 assay

Increased expression (43):
CNRIP1, SRC, E2F2, WIF1, MAP7, RELB, GPER1, RRS1, ST6GALNAC2, TMPRSS11D, NFATC3, KDM5D, DAD1, CCL2, ZMIZ1, SULT1E1, SIAH2, EIF1AY, IKZF1, CERK, COPS7A, DDX3Y, LY6D, P2RY14, SOSTDC1,
NDUFAF1, DDX10, POGLUT1, SLC47A1, ODAM, CAMKMT, SERPINB13, HIBCH, PSENEN, LGALS7B, PTPN20, GIPC2, IVL, PLA2G3, GNAI2, SERF1A, SLCO1C1, HTN1

Decreased expression (43):
- GDF15 (growth differentiation factor 15)
- CDC25B (cell division cycle 25B)
- PCNA (proliferating cell nuclear antigen)
- TUBB6 (tubulin beta 6 class V)
- CNDP2 (carnosine dipeptidase 2)
- KIF14 (kinesin family member 14)
- HSPA8 (heat shock protein family A (Hsp70) member 8)
- LAP3 (leucine aminopeptidase 3)
- TIMM9 (translocase of inner mitochondrial membrane 9)
- MT2A (metallothionein 2A)
- TRIB3 (tribbles pseudokinase 3)
- DIPK1A (divergent protein kinase domain 1A)
- DDRGK1 (DDRGK domain containing 1)
- SNRPB2 (small nuclear ribonucleoprotein polypeptide B2)
- PUDP (pseudouridine 5'-phosphatase)
- ESF1 (ESF1 nucleolar pre-rRNA processing protein)
- PHLDA2 (pleckstrin homology like domain family A member 2)
- CDCP1 (CUB domain containing protein 1)
- RFNG (RFNG O-fucosylpeptide 3-beta-N-acetylglucosaminyltransferase)
- HTRA1 (HtrA serine peptidase 1)
- MICAL1 (microtubule associated monooxygenase, calponin and LIM domain containing 1)
- OXTR (oxytocin receptor)
- ZRSR2 (zinc finger CCCH-type, RNA binding motif and serine/arginine rich 2)
- PANK2 (pantothenate kinase 2)
- ZNF133 (zinc finger protein 133)
- CYBC1 (cytochrome b-245 chaperone 1)
- SMC1A (structural maintenance of chromosomes 1A)
- IGFBP7 (insulin like growth factor binding protein 7)
- STK25 (serine/threonine kinase 25)
- GPN2 (GPN-loop GTPase 2)
- GSTT2B (glutathione S-transferase theta 2B)
- SLC12A8 (solute carrier family 12 member 8)
- ZCCHC24 (zinc finger CCHC-type containing 24)
- GLB1 (galactosidase beta 1)
- CLPP (caseinolytic mitochondrial matrix peptidase proteolytic subunit)
- SETD5 (SET domain containing 5)
- BASP1 (brain abundant membrane attached signal protein 1)
- GPR137B (G protein-coupled receptor 137B)
- CD320 (CD320 molecule)
- CNIH1 (cornichon family member 1)
- TCTA (T cell leukemia translocation altered)
- CORO2B (coronin 2B)
- NVL (nuclear VCP like)

Gene set: CRCGN016_MCF10A.TP53.M_24H:J04
dioxane 102.99 um perturbation at 24 h in MCF10A.TP53.M (Carcinogenome)
